Organism: Homo sapiens
Source: Enrichr library Drug Perturbations from GEO
Set type: genes differentially expressed after treatment with a drug or compound
Resource: http://www.ncbi.nlm.nih.gov/geo/

Up-regulated or higher (315):
S100A10, COX7A2L, KRT13, SNTB1, ATP5F1E, NDUFA1, ATP5F1B, PPIC, PROS1, KHDRBS1, TMEM230, TXN, RPS27A, TGOLN2, RPL17, CHLSN, ALDH7A1, UGT1A10, TPT1, SAE1, LRRC74BNL, SET, SPHK2, EIF3E, RPL7A,
PIK3R2, FTH1, PTPRF, NFKB1, EIF4B, RPL8, MED20, SLC25A5, SQSTM1, PRXL2A, EMD, SRP14, RPS2, HNRNPD, EEF2, GOLGA6L6, RPS17, COX7C, RAB10, CYP1A1, SLC25A6, CFD, SMIM14, TST, RAMP2-AS1,
SLC25A3, RPS26P11, COX6B1, AKR1D1, RPL31, HMGN1, ALPP, ATP6V1B1, RGCC, SUMO2, RARRES1, PPP1CC, HPGD, HSPH1, RPL30, RPS5, RAB11A, TMA7, LTA4H, TSPAN13, UQCRH, ZNF428, HSPA1A, MDH2, CDAN1,
RPL26, AIMP2, FOXA1, ALDH9A1, SEC11C, CD24, PRDX6, RPL7, TMCO1, MAOA, RPL22, GTF2A2, MUC13, NONO, GTPBP6, ZMPSTE24, HSPA8, PLBD1, ATP5PD, ALDH1A1, NDUFB2, NECTIN3, AKR7A2, RPL21P28, ATP5MG,
DGCR6, HOXB8, HNRNPA1P33, ATP5PB, TXNDC12, RPS14, DCTPP1, ZNF876P, PPA2, ACO1, MRPS24, FKTN, SUMF2, MACROH2A1, EIF3K, CTSH, ZNF430, PDCD6, COXFA4, UQCRBP1, PNPO, NAPRT, OSTC, CS, CISD1,
ACTG1, PRDX1, CFAP418, LAGE3, SLC23A3, HNRNPA1P10, RPL10A, HSPE1, TCAF1, OAF, CYSTM1, ATP5F1A, RPL23, HES6, TMEM97, GNS, FAM120A, AKR1C3, COX6C, FARSB, RPL21, LRRC37BP1, EEF1A1, RPS8, IMPA2,
OAZ1, LCN2, NPC2, HADH, NDUFA2, ATP10B, POLR2G, SEC61B, FBP1, NDUFB5, UBB, RPS3A, RNPEP, RPS4X, EIF3F, IL18, RN7SL1, ADGRG1, NCOA4, QARS, CALM2, MGST3, RPL13A, UCP2, PARP1,
VAMP7, CLINT1, SEPHS2, PPP1R11, PDE4C, RPL13AP5, TOMM7, HINT1, HSP90AA1, HSD17B4, ATP6V1A, PAFAH1B3, INIP, ASCL2, GLTP, TSPAN8, EIF3H, SOX4, LYZ, GSPT1, PRSS3, MRFAP1, TPD52L1, HDDC2, CGN,
UQCRFS1, MRPL45, EIF3L, HNRNPA0, CHP1, RPL3, TFF3, VAMP8, TRIM31, ATP5F1EP2, SPINK1, MT1E, PRR15L, RPS25, NOP53, AKR1B15, YWHAH, TNS3, RPL24, PRDX3, PPA1, MRPS6, PROM1, CYB5A, ADH1A,
AIRE, LOC729603, DECR1, ADH1C, GABPB2, CIRBP, ODC1, RAB5IF, ANAPC13, RPLP0, EEF1G, PRPSAP1, IMPDH2, RPS27L, RPL9, RPL35A, ATP5PO, RPS20, ECHDC2, HIGD2A, JMJD8, GPX2, GNPDA1, AKR1B10, PABPC1,
EEF1B2, LACTB2, TACSTD2, NSA2, RPS23, RPS13, ZNF486, RPS15A, NUDC, RPS3, ENY2, ALDH1A3, LAMP1, SUMO3, CETN2, NBDY, CAT, RPL15, LITAF, MXD4, PTGR1, GHITM, RPL27, GMDS, ANXA5,
AKR1C4, RPL6, MDH1, XTBD1, LILRB1, RPL5, CDK6, LGALS4, GALM, RPL13AP6, CMBL, BTF3, NQO1, TEAD2, HENMT1, REEP6, AKR1A1, FTL, NDUFB3, SNX3, MCMDC2, RHOU, TWSG1, PMS2P4, RNF103,
COX5B, MARCKS, H3-3A, RPS6, NDUFA12, RPS12, HSPB1, SDHD, ZNF738, MRPL33, FTH1P3, B4GALT5, NDUFB9, CYB5B, PRICKLE4

Down-regulated or lower (285):
RACK1, TPI1P2, EEF1A2, TIMP1, PSME1, S100P, IFITM3, SAT1, AGO2, EIF4A1, TXNIP, SMAD3, TMBIM6, ACTB, HLA-H, IFITM2, PARP12, SHISA5, IFIT3, HELZ2, EPSTI1, FXYD5, DCBLD2, RPS15, GPI,
HLA-A, RPS18, SLC11A2, H1-0, IFITM1, ISG15, TRIB3, TAP1, ADAR, HEXB, HERC6, SLC1A5, IFI44, TPM2, ARHGEF2, SNRPD2, SLC25A1, ATL3, IFIH1, P4HB, HSD17B2, GLG1, CTSZ, C19orf33, KLF6,
CKS1B, TMEM181, ULK1, PLOD2, ZNF581, SERPINE2, SNRPB, EIF4A2, S100A4, CEBPB, UBE2L6, MSN, INSIG1, MYL12B, ST3GAL1, SLC6A8, CEACAM1, EIF2AK2, XAF1, SQLE, ERRFI1, KRT19, HSP90AB1, TUBB4B, GUK1,
CLDN2, BMP4, SERPINB1, NDRG1, KLK6, RHPN2, TNIP1, PARP14, HLA-E, P4HA2, RASSF7, LGALS1, JUND, RPN1, TFRC, CSTB, OAS2, PSME2, EFNA1, ZNFX1, ANO1, EDN1, TUBA1C, PPP2R2A, ROMO1,
RPL38, TMEM62, MKNK2, BBX, MX1, TRABD, WDR45B, CAPZA2, PKM, CHCHD2, SCNN1A, FOS, PLAAT3, TGFBI, PLAAT4, QSOX1, CDK19, GCNT3, IRF9, ENO2, FDFT1, IGFBP4, MALL, SLC16A3, OAS3,
PARP10, GPX4, RHOC, CRABP2, IFI44L, PLOD1, LAP3, ADAP1, MX2, SLC45A3, B2M, TM4SF1, LGALS3BP, CAMK2N1, BNIP3L, FASN, SNORD3A, OAS1, PGM1, TESC, FLNB, IFI27, NR1H3, CANT1, GJC2,
LRP8, CD81, MYL12A, STK39, TRAM1, ISG20, MMP7, SPAG4, LOC644936, STAT1, GSTP1, FAT1, SH3GLB2, CYP3A5, ETS2, ATP1B1, IFI6, RNASET2, CNOT11, WDR54, HCP5, IFIT1, NTSR1, LDHA, SAMD9,
PFN1, MIF, SINHCAF, RAP1GAP, SEC61G, CLIC1, ITGB5, P4HA1, SCD, LDLR, TNFRSF21, STIP1, S100A11, BLCAP, MTMR11, BST2, ZDHHC8, H4C3, PARP9, GSTO1, LY6E, CRIP1, ELF3, PGAM4, SEPTIN9,
DARS1, HSP90B1, HLA-F, COXFA4L2, HLA-B, PYGB, ERO1A, SHMT2, NT5C3A, IGFBP6, PSMB10, NHERF1, ANXA2, BHLHE40, HDAC1, DHCR7, ADM, LIMCH1, CIB1, IFI35, IFNGR2, CYBA, TRNP1, CLIC3, CEMIP,
SPINT2, CFB, OASL, LAMA5, SNORD3D, IFIT2, TMSB4X, FGF19, SP110, MRPL23, TNFRSF14, FAM162A, TMBIM1, CLDN7, STAT2, TPI1, RAC1, PGK1, ALDOC, ENO1, EZR, GPT2, CTSD, RNF181, PRSS8,
LOC613037, PGAM1, ESYT2, TMEM141, GOLT1A, ITGB1, DPYSL2, S100A6, RRAS, SLC2A1, DDIT4, IRF7, CA9, AGRN, SPRED1, BCAP31, SNRPG, PFKFB3, BCKDHA, ALDOA, ALKBH5, RPL35, PFKP, TM4SF4, GAPDH,
POTEF, TAGLN2, SUN2, SLC6A10P, TMEM123, PFKFB4, SLC29A4, VDAC1, GPX3, IER3

Gene list: PLX4720 CID 24180719 human GSE50791 sample 2507
Study: GSE50791
